Organism: Homo sapiens
Source: Enrichr library LINCS L1000 Chem Pert
Set type: genes differentially expressed after treatment with a drug or compound
Resource: https://clue.io/

Up-regulated or higher (45):
- DNAJC9 (DnaJ heat shock protein family (Hsp40) member C9)
- CAPN9 (calpain 9)
- DSG2 (desmoglein 2)
- APOOL (apolipoprotein O like)
- ARHGAP28 (Rho GTPase activating protein 28)
- GMNN (geminin DNA replication inhibitor)
- DLGAP4 (DLG associated protein 4)
- HS3ST1 (heparan sulfate-glucosamine 3-sulfotransferase 1)
- CDC20 (cell division cycle 20)
- NRF1 (nuclear respiratory factor 1)
- C5 (complement C5)
- EP400 (E1A binding protein p400)
- ADRB3 (adrenoceptor beta 3)
- BPESC1 (blepharophimosis, epicanthus inversus and ptosis candidate 1)
- NAXD (NAD(P)HX dehydratase)
- ETS2 (ETS proto-oncogene 2, transcription factor)
- ADAM19 (ADAM metallopeptidase domain 19)
- BATF (basic leucine zipper ATF-like transcription factor)
- ATXN7L1 (ataxin 7 like 1)
- GNB5 (G protein subunit beta 5)
- AMT (aminomethyltransferase)
- COMT (catechol-O-methyltransferase)
- CDK2 (cyclin dependent kinase 2)
- DEFB1 (defensin beta 1)
- GPER1 (G protein-coupled estrogen receptor 1)
- EDNRB (endothelin receptor type B)
- CREB1 (cAMP responsive element binding protein 1)
- AMZ2 (archaelysin family metallopeptidase 2)
- ZNF132 (zinc finger protein 132)
- CLPX (caseinolytic mitochondrial matrix peptidase chaperone subunit X)
- ADH5 (alcohol dehydrogenase 5 (class III), chi polypeptide)
- CYB5B (cytochrome b5 type B)
- CA12 (carbonic anhydrase 12)
- NVL (nuclear VCP like)
- CHRDL1 (chordin like 1)
- CDHR1 (cadherin related family member 1)
- NPRL2 (NPR2 like, GATOR1 complex subunit)
- CBFA2T2 (CBFA2/RUNX1 partner transcriptional co-repressor 2)
- CACYBP (calcyclin binding protein)
- PRB1 (proline rich protein BstNI subfamily 1)
- BMP3 (bone morphogenetic protein 3)
- FBXL6 (F-box and leucine rich repeat protein 6)
- ERLIN1 (ER lipid raft associated 1)
- IGHM (immunoglobulin heavy constant mu)
- DLGAP1 (DLG associated protein 1)

Down-regulated or lower (36):
AGO2, LDAH, APOOL, SLCO5A1, ENPP1, TEAD3, ID4, CDC14B, UBE3C, RBKS, PATJ, CRYZ, NPAS1, CNOT4, ADRA1A, H2BC8, AFF1, BMAL1, CCNB1, DDX31, CXCL2, ZNF83, BAD, NR0B2, IL16,
ETF1, NFIB, ACAA1, AGL, ABHD2, PRPF18, PLEKHH3, NR0B1, BCAR3, ZNF821, TOMM70

Set: CPC013 HEPG2 6H-BRD-K19181733-10.0
